# Cell-essential genes in KYSE-30

Organism: Homo sapiens
Source: BioGRID ORCS
Library: CRISPRn targeted epigenetic regulator library (Wöhrle, 2019) (CRISPRn, knockout, Cas9)
Format: Pool, negative selection
Genes scored: 179
Analysis: Robust-rank aggregation (RRA)
Hit criterion: Score.1 (RRA score) < -0.5
Study: Ehrenhöfer-Wölfer K (2019), PMID 31406271

Hits (85):
- BRD2 (bromodomain containing 2): RRA score -6.5
- BRD4 (bromodomain containing 4): RRA score -5.8
- NSD1 (nuclear receptor binding SET domain protein 1): RRA score -5.04
- ELP3 (elongator acetyltransferase complex subunit 3): RRA score -4.33
- HDAC3 (histone deacetylase 3): RRA score -4.29
- SMARCA4 (SWI/SNF related BAF chromatin remodeling complex subunit ATPase 4): RRA score -3.72
- INO80 (INO80 complex ATPase subunit): RRA score -3.62
- TTF2 (transcription termination factor 2): RRA score -3.46
- GTF3C4 (general transcription factor IIIC subunit 4): RRA score -3.22
- SETD2 (SET domain containing 2, histone lysine methyltransferase): RRA score -3.01
- KDM1A (lysine demethylase 1A): RRA score -2.88
- HDAC1 (histone deacetylase 1): RRA score -2.87
- EP400 (E1A binding protein p400): RRA score -2.82
- ATRX (ATRX chromatin remodeler): RRA score -2.79
- CREBBP (CREB binding lysine acetyltransferase): RRA score -2.78
- POLR2A (RNA polymerase II subunit A): RRA score -2.72
- SETD1B (SET domain containing 1B, histone lysine methyltransferase): RRA score -2.66
- KDM8 (lysine demethylase 8 (putative)): RRA score -2.62
- PRMT7 (protein arginine methyltransferase 7): RRA score -2.59
- KAT8 (lysine acetyltransferase 8): RRA score -2.59
- RPA3 (replication protein A3): RRA score -2.53
- SETD1A (SET domain containing 1A, histone lysine methyltransferase): RRA score -2.46
- KMT5A (lysine methyltransferase 5A): RRA score -2.29
- KAT5 (lysine acetyltransferase 5): RRA score -2.16
- CDK1 (cyclin dependent kinase 1): RRA score -2.12
- CDK9 (cyclin dependent kinase 9): RRA score -2.08
- PRMT1 (protein arginine methyltransferase 1): RRA score -2.06
- TAF1 (TATA-box binding protein associated factor 1): RRA score -2.04
- BRD3 (bromodomain containing 3): RRA score -2.04
- RPL9 (ribosomal protein L9): RRA score -2
- BAZ1B (bromodomain adjacent to zinc finger domain 1B): RRA score -1.93
- KDM3B (lysine demethylase 3B): RRA score -1.89
- SETDB1 (SET domain bifurcated histone lysine methyltransferase 1): RRA score -1.87
- EHMT2 (euchromatic histone lysine methyltransferase 2): RRA score -1.8
- KAT2A (lysine acetyltransferase 2A): RRA score -1.8
- NAT10 (N-acetyltransferase 10): RRA score -1.78
- BRD8 (bromodomain containing 8): RRA score -1.67
- CHD4 (chromodomain helicase DNA binding protein 4): RRA score -1.65
- EHMT1 (euchromatic histone lysine methyltransferase 1): RRA score -1.55
- SIRT1 (sirtuin 1): RRA score -1.54
- PBRM1 (polybromo 1): RRA score -1.5
- RPL23A (ribosomal protein L23a): RRA score -1.48
- TRIM28 (tripartite motif containing 28): RRA score -1.47
- JMJD6 (jumonji domain containing 6, arginine demethylase and lysine hydroxylase): RRA score -1.44
- KDM2A (lysine demethylase 2A): RRA score -1.43
- CHD1L (chromodomain helicase DNA binding protein 1 like): RRA score -1.43
- PCNA (proliferating cell nuclear antigen): RRA score -1.35
- SNAP47 (synaptosome associated protein 47): RRA score -1.35
- CHD8 (chromodomain helicase DNA binding protein 8): RRA score -1.31
- KMT2D (lysine methyltransferase 2D): RRA score -1.31
- KMT5B (lysine methyltransferase 5B): RRA score -1.3
- PRMT5 (protein arginine methyltransferase 5): RRA score -1.28
- SIRT7 (sirtuin 7): RRA score -1.24
- PHF2 (PHD finger protein 2): RRA score -1.22
- KAT7 (lysine acetyltransferase 7): RRA score -1.22
- ERCC6 (ERCC excision repair 6, chromatin remodeling factor): RRA score -1.21
- ASH1L (ASH1 like histone lysine methyltransferase): RRA score -1.19
- ATAD2 (ATPase family AAA domain containing 2): RRA score -1.18
- SIRT6 (sirtuin 6): RRA score -1.16
- HDAC11 (histone deacetylase 11): RRA score -0.963
- PRMT2 (protein arginine methyltransferase 2): RRA score -0.954
- BPTF (bromodomain PHD finger transcription factor): RRA score -0.919
- DOT1L (DOT1 like histone lysine methyltransferase): RRA score -0.886
- KDM6A (lysine demethylase 6A): RRA score -0.884
- ATAT1 (alpha tubulin acetyltransferase 1): RRA score -0.826
- SIRT5 (sirtuin 5): RRA score -0.798
- HIF1AN (hypoxia inducible factor 1 subunit alpha inhibitor): RRA score -0.757
- BAZ2A (bromodomain adjacent to zinc finger domain 2A): RRA score -0.756
- CARM1 (coactivator associated arginine methyltransferase 1): RRA score -0.753
- NCOA3 (nuclear receptor coactivator 3): RRA score -0.741
- KMT2B (lysine methyltransferase 2B): RRA score -0.738
- SETD7 (SET domain containing 7, histone lysine methyltransferase): RRA score -0.721
- KDM4A (lysine demethylase 4A): RRA score -0.699
- PRDM8 (PR/SET domain 8): RRA score -0.677
- RAD54L2 (RAD54 like 2): RRA score -0.676
- KDM4D (lysine demethylase 4D): RRA score -0.642
- HDAC8 (histone deacetylase 8): RRA score -0.617
- SIRT4 (sirtuin 4): RRA score -0.614
- CHD1 (chromodomain helicase DNA binding protein 1): RRA score -0.602
- HDAC7 (histone deacetylase 7): RRA score -0.571
- KDM6B (lysine demethylase 6B): RRA score -0.555
- EP300 (EP300 lysine acetyltransferase): RRA score -0.52
- SRCAP (Snf2 related CREBBP activator protein): RRA score -0.514
- JMJD7 (jumonji domain containing 7): RRA score -0.512
- EZH1 (enhancer of zeste 1 polycomb repressive complex 2 subunit): RRA score -0.509

Cells: KYSE-30 (Esophageal Squamous Cell Carcinoma Cell Line)
Setup: Timecourse, 18 Doublings
Phenotype: cell proliferation
